# BF-32-CI54_0.01uM

Organism: Homo sapiens
Source: Harmonizome dataset NIBR DRUG-seq U2OS MoA Box Gene Expression Profiles
Set type: drug perturbation
Association: gene-drug perturbation associations by differential expression of gene following drug perturbation
Measurement: gene expression by RNA-seq

Dose=0.01uM (Novartis)

Increased expression (1):
- THOC6 (THO complex subunit 6)

Decreased expression (1):
WDR76
